# RNF114

Organism: Homo sapiens
Source: CM4AI KOLF21J CRISPRi Gene Perturbation Atlas, Harmonizome

Up-regulated genes (214):
DYNC1H1, ABCB1, ZFTA, HSD17B13, HSPB6, LRRC31, TNFSF18, TNFSF14, ALKBH4, ANXA3, HSPB9, KCNA1, DUXB, PRSS2, GOLGA7B, TMEM156, BHMT, CDH19, CSAG1, FNDC7, C13orf46, PNMA5, PNPLA1, TNFRSF13C, PAX3,
LYPD5, SLC35G5, DMRTC1B, LRRIQ3, TDRD10, SLC7A7, GH2, SYCP2, PTHLH, BCL2A1, TRPV1, CPA2, SLC35A4, SLC6A18, ADAT3, MOB3A, TSPAN16, OLFML3, FSIP2, PPEF2, TSKS, KIAA1549, NEUROD1, DNAJC5B, CST7,
STPG1, TRIM63, B3GNT8, HMGCS2, ANGPTL6, SERPINB12, STYXL2, SERPINA10, CST4, H2AC1, ITPKC, DIP2B, HSD11B1, CXCL14, LRRC24, PHOSPHO1, BHLHA9, ZNF98, SFTA2, DLX3, GPT, CDC20, OCA2, LRRIQ4, ZPLD1,
GPR149, ACKR2, SCYL2, TAFA3, TUBA4B, PCDHGA7, CYP17A1, CLDN34, ICAM2, OR56B1, ETV7, STMN4, TAS2R13, AKR1B10, SSTR3, ZNF134, CNR1, NPIPB8, ASIC3, KDM8, NOXA1, GALNTL5, OVCH2, HAMP, SGCA,
RIIAD1, DMP1, RERGL, SLC32A1, NOL4L, SLC4A1, TRIM42, GOLGA6B, TADA1, SYT6, RS1, PELI3, HBA1, ZNF595, ARSF, TGM2, REN, TGM6, MAPK12, OOSP1, SRGN, OTOG, PCGF3, SLC30A2, OR7D2,
PLIN1, ACR, COL19A1, OIT3, OR52N5, MOSPD2, TMEM235, MS4A18, LRTM2, STEAP4, CDRT15L2, LRRC72, DNAJB6, SOHLH1, FATE1, MEIS2, LRRC3C, SLC2A5, BAIAP3, HYAL3, ATOH7, SERPINA12, IL31RA, CCDC70, LOC122394732,
NRDE2, KLK11, COLEC10, ENTPD8, C1orf87, KIAA2013, ZNF722, PCDHGB2, KCNA6, ZNF234, SCARF1, CTSF, C1orf232, IPMK, GOLGA8N, CCNI2, B4GALNT2, OR9H1, HK3, ATP2A1, LRRC56, SLC25A39, TEX48, ULBP1, PGAM4,
RNF19B, AQP6, TMIGD3, OR56A4, ADGRG1, PTP4A1, TMPRSS6, EPX, SPATA31G1, CRYBG2, AR, CHRFAM7A, CHMP4A, C14orf39, OR2J2, SRPK3, INTU, LHB, KPNA5, RNASE6, ALOX15, PLA2G2C, CHCT1, DDI1, PSG3,
RFPL1, PCDHA8, RGSL1, CCN5, SIGLEC10, MUSK, ARMCX6, IDO2, ZNF394, NPIPA8, SIX4, ESAM, MIP, CIB4
